# Benperidol

Organism: Homo sapiens
Source: Enrichr library LINCS L1000 Chem Pert Consensus Sigs
Set type: genes differentially expressed after treatment with a drug or compound
Resource: https://maayanlab.cloud/sigcom-lincs/#/Download

Up-regulated or higher (245):
FBXL5, ZEB2, SMAGP, ESR1, MECOM, SMAD1, CLDN7, ALDH1A1, CCN1, LDLR, PTGER4, PACSIN3, IFI16, NR0B1, CXCL9, SOX17, P2RY13, CSE1L, APOL3, HACD1, TEX10, JAG1, NHERF1, MCL1, CLEC2B,
CBR3, SORBS2, RGS5, EPHA2, EXOSC4, ATP6V1D, PLEKHB2, WSB2, DLD, GBP1, PFN2, TES, CKB, IL32, ACTN1, SLC38A1, KLF4, AKAP12, GLIPR1, ADAMDEC1, CXCL10, RRS1, WT1, SAMHD1, CTPS1,
TLE1, CAMTA1, RFC2, MAX, TFEC, SRC, PODXL, SCARB2, GNA11, MYC, CD8A, BPHL, FNBP1, SET, PLN, TM9SF3, GNAQ, FGF9, STX3, ECPAS, NKX3-1, ELP1, PLK2, RIPK4, SUPV3L1,
CSRP2, CASC3, MNDA, IKZF1, CPVL, CIAO3, COL15A1, MTCL1, SNRK, NID1, LGALS2, CD2, LAMB1, SIX2, PRNP, CAPN2, GOLM1, MPO, CDC25A, MYOF, RTN1, BMP2, GLUD2, SINHCAF, NETO2,
MS4A6A, SPOCK1, STC2, PDE4D, TLR8, TWIST1, ITPR1, AMOTL2, SVIL, FYB1, CTBP2, MSH6, GZMK, KLF7, VPS37B, NCAM1, TACSTD2, LEF1, MLXIP, GASK1B, TIMP2, TLR3, HHEX, PRRX1, FBXW7,
FOSL1, CASK, CXCL1, SLC26A2, RAD23B, ICAM1, MSMB, ZNF91, WIPF1, GCH1, PRF1, SYNM, GNS, PRPF19, NUP153, ANXA1, TLR4, IER3, EPB41L3, MNAT1, GIMAP6, FERMT2, DACH1, AP2B1, GRWD1,
BTBD3, IDO1, FGL2, E2F2, SLIT2, TGFBR2, RNH1, PEA15, ALDH1A3, AIM2, CD93, FSTL3, NFKBIA, ERGIC2, FGFR1, KRT18, RAB32, GPNMB, HBB, MGP, ITGA4, DLC1, FSD1, CLDN3, GZMA,
CX3CR1, FOSB, CXCL11, KRT13, MAFB, NACC2, PLEKHM1, SPARCL1, MEIS2, CADM1, RCN1, MICAL2, HACD3, KIF5B, SORBS1, VLDLR, PAK1, GATA6, IL15RA, IGFBP2, B4GALT5, CCR2, GPATCH8, CLU, TLR2,
GIMAP4, DST, CDC42, NR2F2, PTPN3, RCAN1, PNMA1, GNAS, CYBB, RCAN2, ALDH3A1, GEM, APOBEC3B, CHEK1, TDO2, FAM171A1, HSPB8, HSPA6, PRKACB, GPRC5A, NVL, SPRR3, VIM, EFHD2, FZD2,
PLAGL2, ADAMTS1, LAPTM4B, MRPS2, ARHGAP29, RETREG1, CUX1, IL7R, NECTIN2, CCL5, FLI1, MCTP1, NOSIP, CHST15, CDC5L, KCTD12, PDGFC, HOXB7, MAPK1IP1L, EIF4G1

Down-regulated or lower (241):
MT1M, RBP1, LGMN, PNOC, PYCARD, ENOPH1, MT1X, FTH1, GM2A, AZGP1, FABP7, TSPYL5, SCD, LMO3, ABCC3, TGDS, RNASE1, NTS, FLG, RABAC1, RET, CEACAM6, MT1G, ATP5PD, INSIG2,
TSPO, ACP5, UXT, SLC2A10, KDELR3, S100A14, ICAM2, TRAF5, PRODH, COX7A1, NPY, ARMCX2, MT1F, PLCXD1, PGGHG, QPRT, DIPK1A, FABP5, ACSL1, ASPH, CHI3L2, ZNF432, G0S2, ITM2A, CEACAM5,
CHL1, NSG1, CEACAM1, COX5B, ALOX5, COBL, DOCK9, POR, UQCR10, PDE4DIP, CIB1, CPNE1, CAST, RSRP1, COX7B, CYP3A5, SEC61G, NPC2, PTTG1, BET1, ENPP1, DBI, SSBP2, MMD, CRABP2,
CST6, JAKMIP2, TYRP1, SPRED2, GSDME, EMP2, ECM1, RBM34, SF3B5, GGCT, RARRES1, LXN, ST6GAL1, CD83, IFI30, SPINK2, EFEMP2, MAD2L1, RAP1GAP, PPFIA1, PAN2, GSTP1, NEU1, CRELD2, DOK5,
BHLHE41, PIR, PPFIBP2, PCDH9, TUBA4A, CD79A, CYBA, LEPR, TCN1, MT1E, ARL6IP1, SEC24A, RAP2A, RUBCNL, HPGD, AKR1B10, MGLL, CALR, ATP7A, POU2AF1, GRAMD1C, ATP5IF1, JMJD6, SLC4A4, FGB,
TMEM100, PPP2R2B, FCHO1, HOPX, SLC6A14, CAPN3, SELENBP1, MMP3, NPR2, SQSTM1, NDUFA1, ATP8A1, POLR2L, FST, AQP3, FCGBP, RAPGEF5, MKNK1, MZB1, HMG20B, CHMP2A, CDH1, MAOA, CARMIL1, S100A7,
PLCD1, EFHC1, MT1HL1, DAD1, TMT1A, GABRE, COMP, SMC1A, ATP5MC2, KLK5, PHACTR1, FN1, NINJ2, TF, FGG, PKP1, CTSE, ZNF589, HSD17B2, ADIRF, CSTB, DDIT3, PAX5, ATP2A3, RAD9A,
PMEL, RPS27L, ISG15, PECR, HSD11B1, ALOX15B, SCG5, SPP1, SERF2, P4HA1, CD52, SCAND1, CLDN10, TMEM45A, CHI3L1, CALML5, SH3BGRL3, SPINK1, RAB13, IL17RB, LZTFL1, CTSH, SCNN1A, FKBP1B, PCDH8,
SLC1A1, LPL, SST, PTPN13, RNF128, CDC25B, MXRA7, AQP1, CCK, ALOX5AP, AKR7A2, SLC16A2, PIPOX, BBOX1, LYN, FMO5, TNFRSF11B, LYPD3, PTX3, DPP4, GUK1, DMBT1, MTERF3, IFI6, SERPINB5,
LY96, PLSCR3, DLK1, MYBPC1, DHRS2, S100P, CHCHD7, CXCL14, MT1H, ARMCX1, CCL22, PUDP, TOM1L1, SPIB, ABCA5, MREG
